Organism: Homo sapiens
Source: Enrichr library HDSigDB Human 2021
Set type: gene signatures collected for Huntington's disease research
Resource: https://www.hdinhd.org/

Genes (12):
CD9 EDNRB FABP7 GAPDH GPM6A GPR37L1 NCALD PAPSS1 RPS20 S100A13 TUBA1A TUBA1B

Gene set: Genes Down-Regulated In Spinal Cord Vs Brain Derived OPCs (scRNA-seq) PMID30078729
Study: PMID:30078729
